Organism: Homo sapiens
Source: Enrichr library LINCS L1000 Chem Pert
Set type: genes differentially expressed after treatment with a drug or compound
Resource: https://clue.io/

Up-regulated or higher (69):
- TARP (TCR gamma alternate reading frame protein)
- CFD (complement factor D)
- AP1S2 (adaptor related protein complex 1 subunit sigma 2)
- KLF2 (KLF transcription factor 2)
- CASP3 (caspase 3)
- PLXDC1 (plexin domain containing 1)
- KRT14 (keratin 14)
- TSKU (tsukushi, small leucine rich proteoglycan)
- DUSP1 (dual specificity phosphatase 1)
- LEPR (leptin receptor)
- TIPARP (TCDD inducible poly(ADP-ribose) polymerase)
- ACKR3 (atypical chemokine receptor 3)
- RAD23B (RAD23 nucleotide excision repair protein B)
- TXNIP (thioredoxin interacting protein)
- ANXA1 (annexin A1)
- SYNE3 (spectrin repeat containing nuclear envelope family member 3)
- NFE2L2 (NFE2 like bZIP transcription factor 2)
- TMEM47 (transmembrane protein 47)
- RAP1GAP (RAP1 GTPase activating protein)
- IL6ST (interleukin 6 cytokine family signal transducer)
- KLF9 (KLF transcription factor 9)
- ADD3 (adducin 3)
- ABCA8 (ATP binding cassette subfamily A member 8)
- C6orf62 (chromosome 6 open reading frame 62)
- IGF1R (insulin like growth factor 1 receptor)
- MAL (mal, T cell differentiation protein (MAL blood group))
- TMT1A (thiol methyltransferase 1A)
- ENPEP (glutamyl aminopeptidase)
- ITM2A (integral membrane protein 2A)
- S100B (S100 calcium binding protein B)
- TMEM176B (transmembrane protein 176B)
- TFPI (tissue factor pathway inhibitor)
- CEMIP2 (cell migration inducing hyaluronidase 2)
- ABCG2 (ATP binding cassette subfamily G member 2 (JR blood group))
- TMEM176A (transmembrane protein 176A)
- ANPEP (alanyl aminopeptidase, membrane)
- MATN2 (matrilin 2)
- CXCL12 (C-X-C motif chemokine ligand 12)
- CDKN1B (cyclin dependent kinase inhibitor 1B)
- PEX11A (peroxisomal biogenesis factor 11 alpha)
- PNRC1 (proline rich nuclear receptor coactivator 1)
- CITED2 (Cbp/p300 interacting transactivator with ED-rich tail 2)
- GATM (glycine amidinotransferase)
- MXI1 (MAX interactor 1, dimerization protein)
- DMXL2 (Dmx like 2)
- FBLN2 (fibulin 2)
- TPBG (trophoblast glycoprotein)
- CXCL14 (C-X-C motif chemokine ligand 14)
- UGCG (UDP-glucose ceramide glucosyltransferase)
- DHRS2 (dehydrogenase/reductase 2)
- SOX4 (SRY-box transcription factor 4)
- TNC (tenascin C)
- GADD45A (growth arrest and DNA damage inducible alpha)
- MSRA (methionine sulfoxide reductase A)
- MARCHF6 (membrane associated ring-CH-type finger 6)
- MAN1A1 (mannosidase alpha class 1A member 1)
- PNMA2 (PNMA family member 2)
- SLC16A3 (solute carrier family 16 member 3)
- RGS5 (regulator of G protein signaling 5)
- CPA3 (carboxypeptidase A3)
- YWHAE (tyrosine 3-monooxygenase/tryptophan 5-monooxygenase activation protein epsilon)
- PAN2 (poly(A) specific ribonuclease subunit PAN2)
- DUSP6 (dual specificity phosphatase 6)
- AHR (aryl hydrocarbon receptor)
- FCGBP (Fc gamma binding protein)
- TMPO (thymopoietin)
- SDC1 (syndecan 1)
- EGR1 (early growth response 1)
- MARCKS (myristoylated alanine rich protein kinase C substrate)

Down-regulated or lower (31):
ALDH2 CDC25A CDK2 CEACAM5 CEACAM6 CES1 CLIC5 COL11A1 COL4A2 DHCR24 EPHA3 H2BC12L IGKV3-20 IGLJ3 IGLV2-23 IGLV3-19 LDLR MBOAT7 MSLN NKX3-1 NXN ODC1 POLR1D PRKCZ RPIA
SPON1 SPP1 STAT3 TGM2 WT1 XIST

Set: LJP005 MCF7 3H-linsitinib-10
